Organism: Homo sapiens
Source: Harmonizome dataset LINCS L1000 CMAP Signatures of Differentially Expressed Genes for Small Molecules
Set type: small molecule perturbation
Association: gene-small molecule associations by differential expression of gene following small molecule perturbation
Measurement: gene expression by L1000 assay

Increased expression (188):
EHD1, IL1RN, SLC43A3, NR4A3, FOSB, GPRC5A, MT1HL1, ZMIZ1, JMJD6, AKAP13, PTGS2, LRP10, MAP4K4, SLC2A3, SDC4, TAC1, SERPINB2, TNFAIP6, SPRR1B, NDRG1, PPP1R15A, C3orf52, SERTAD2, CTSL, STX1A,
SPRY2, NFKBIA, PELI1, NAMPT, ISG20, LIF, ANPEP, TMEM158, ICAM1, NPC1, NCF2, SOD2, HMOX1, IER2, KDM7A, PLAU, ADM, TMBIM1, ZFP36, MCL1, NAV2, ETS1, VEGFA, STK17A, THBD,
HMGA1, CRIP1, CCNG2, FOSL1, GEM, LAMC2, S100A12, CEMIP, CORO1C, RIT1, RGS2, G0S2, IL6, PNP, CREM, KYNU, TICAM1, SAT1, HBEGF, IL13RA2, EZR, ABHD2, ATF3, TJP2, HMGA2,
NEDD4L, MMP12, SMAD3, TUBB2A, SERPINB8, MMP3, TM4SF1, TNIP1, CSNK1E, CXCL2, JUNB, IER3, CYLD, PHLDA2, KRT6B, PLAUR, CD9, GRB10, RIOK3, SOX4, DNAJB9, PLIN2, TNC, NRGN, TNFAIP3,
TXNRD1, CD58, AREG, SOX9, RHOB, CXCL1, MMP1, AKAP12, SFN, EGR1, NFIL3, MAFF, PDGFA, KDM6B, CCL20, F11R, EGR3, ARHGEF2, ITGA5, MALL, BMP2, ATP2B1, MT1H, JMJD1C, ETS2,
MICAL2, INHBA, UPP1, PHLDA1, SFTPB, BCL2A1, CXCL3, ACKR3, EMP1, PDLIM4, TRIB1, MIR22HG, 1060P11.3, JAG1, DUSP4, GREM1, PPP2CB, CXCL8, KLF6, BACH1, SPRY4, CDKN1A, UGCG, EFNB2, CTSB,
NRIP1, PPARD, PTX3, F2RL1, SFTPA2, NR4A2, DUSP5, RHOF, EGFR, MMP10, IL11, SPHK1, PFKFB3, ODC1, CHIC2, MAP2K3, HK2, STC1, LPXN, LAMB3, BNIP3L, RELB, CPM, CD44, PTPRE,
TREM1, PMAIP1, APLP2, SFTPD, SLC2A1, ARL4C, S100A11, COL6A1, FOSL2, CD55, LYPD3, SPRR2B, NR4A1

Decreased expression (66):
- LUM (lumican)
- EEF1A2 (eukaryotic translation elongation factor 1 alpha 2)
- ASS1 (argininosuccinate synthase 1)
- DEFB1 (defensin beta 1)
- UNG (uracil DNA glycosylase)
- CFH (complement factor H)
- IGKV4-1 (immunoglobulin kappa variable 4-1)
- JCHAIN (joining chain of multimeric IgA and IgM)
- MCM4 (minichromosome maintenance complex component 4)
- MSH2 (mutS homolog 2)
- DDB2 (damage specific DNA binding protein 2)
- YTHDF1 (YTH N6-methyladenosine RNA binding protein F1)
- RARRES1 (retinoic acid receptor responder 1)
- IGKV1-5 (immunoglobulin kappa variable 1-5)
- SCD (stearoyl-CoA desaturase)
- MCAM (melanoma cell adhesion molecule)
- ID1 (inhibitor of DNA binding 1)
- EPRS1 (glutamyl-prolyl-tRNA synthetase 1)
- CP (ceruloplasmin)
- VAV3 (vav guanine nucleotide exchange factor 3)
- RHOBTB3 (Rho related BTB domain containing 3)
- MCM3 (minichromosome maintenance complex component 3)
- TPD52 (tumor protein D52)
- NUP107 (nucleoporin 107)
- GATM (glycine amidinotransferase)
- FBLN1 (fibulin 1)
- SYBU (syntabulin)
- MCM6 (minichromosome maintenance complex component 6)
- CPA3 (carboxypeptidase A3)
- TSPAN12 (tetraspanin 12)
- B3GNT1
- PLK1 (polo like kinase 1)
- COL5A1 (collagen type V alpha 1 chain)
- CYP4B1 (cytochrome P450 family 4 subfamily B member 1)
- MCM2 (minichromosome maintenance complex component 2)
- TSPYL5 (TSPY like 5)
- PEG10 (paternally expressed 10)
- PSCA (prostate stem cell antigen)
- TSPAN8 (tetraspanin 8)
- TMEM97 (transmembrane protein 97)
- ACTA2 (actin alpha 2, smooth muscle)
- IGHM (immunoglobulin heavy constant mu)
- PIK3C2B (phosphatidylinositol-4-phosphate 3-kinase catalytic subunit type 2 beta)
- CLU (clusterin)
- IGLV2-23 (immunoglobulin lambda variable 2-23)
- PKP4 (plakophilin 4)
- SKP2 (S-phase kinase associated protein 2)
- SPINK1 (serine peptidase inhibitor Kazal type 1)
- PSIP1 (PC4 and SRSF1 interacting protein 1)
- LEPR (leptin receptor)
- MYBL1 (MYB proto-oncogene like 1)
- DEPTOR (DEP domain containing MTOR interacting protein)
- MUC16 (mucin 16, cell surface associated)
- PCNA (proliferating cell nuclear antigen)
- SCGB2A1 (secretoglobin family 2A member 1)
- KIF20A (kinesin family member 20A)
- IGL (immunoglobulin lambda locus)
- HMGB1 (high mobility group box 1)
- AURKA (aurora kinase A)
- OLFML3 (olfactomedin like 3)
- EFEMP1 (EGF-like fibulin extracellular matrix protein 1)
- C3 (complement C3)
- CYP1B1 (cytochrome P450 family 1 subfamily B member 1)
- PDGFD (platelet derived growth factor D)
- RRP1B (ribosomal RNA processing 1B)
- ALDH1A1 (aldehyde dehydrogenase 1 family member A1)

Set: BRD-A15079084_phorbol-12-myristate-13-acetate (PMA)_HCC515_6.0_h_10.0_um
